Organism: Homo sapiens
Source: Enrichr library LINCS L1000 Chem Pert
Set type: genes differentially expressed after treatment with a drug or compound
Resource: https://clue.io/

Up-regulated or higher (158):
GYG2, FAM182B, MAGEB2, HERC6, ATN1, RADX, ELK1, GRN, TGFB2, GRK5, ATG3, DNASE1L3, ARPP19, BMP3, CRISP1, IKBKE, NAXD, PRCP, MLLT11, H2AX, MAP3K4, ARRB2, DHRS7, ITFG1, ASMTL,
NGRN, BAX, GADD45A, CD8B, ALAS1, GTF2E2, DHRS12, CIB2, PROS1, MPIG6B, APOE, POU5F1P4, FKBP3, GOLGA1, ARHGEF18, HSPH1, STX1A, DNAH3, MAP2K5, NARS1, BRIP1, C11orf71, ZNF821, CLU, XK,
FERMT2, REX1BD, TJP1, CHMP4A, FOSL2, ARHGAP28, CDKN2A, COL18A1, ITGB4, CEP68, GNB5, ANKRA2, ATP6V1D, LHFPL6, CA12, DUSP1, COPS8, RMC1, COL1A1, RAB3GAP2, ERBB3, PPIG, TMEM97, CBFB, BSPRY,
CDS2, ASAP3, UBE2C, PDIA5, CYP21A2, DCUN1D4, F7, CCNA2, ZNF586, HAVCR1, CALCRL, MELK, AURKB, ALDOA, DRD1, RETREG2, A4GALT, NOS3, GTSE1, C9orf40, CCL4, COPS7B, DST, APBB2, THAP12,
ZNF512B, EXOC7, FAH, PTPRF, DNAJB1, CD1A, ESRRA, NIT1, CCNA1, ABRAXAS2, ZNF91, ZNF862, ATXN10, CD1B, AP1S2, BRCA2, ANGEL2, DPT, TAF7L, FOXC2, AP1S1, TRAPPC11, HFE, CCDC59, DICER1,
FBXO24, CALD1, GBE1, CLEC1B, NPM1, ACADL, AKR1C2, ADAMTS2, ZNF593, DLGAP2, NREP, ARF3, NRF1, ALDH9A1, ANXA2, EIF2B3, CREG1, GNAI2, ALDH7A1, CRH, SLC25A5, CNNM3, GULP1, EXOG, CHRDL1,
IGHM, CAPRIN1, RNH1, PLS1, TAF1D, COQ8A, EDA, CYP2A7

Down-regulated or lower (129):
AASDHPPT ABCF2 ADD3 ADM AMACR ANAPC5 AP1M2 APOBEC3G ARHGAP32 ARHGEF17 ARID4B ARL3 ASGR1 ASMT ASPN ATP6V0E1 ATRAID B3GALT1 BHLHE40 BMP4 CAB39L CASP3 CCDC121 CCL5 CCNT2
CD47 CD63 CD84 CDH3 CDHR1 CDK5RAP3 CGGBP1 CISD1 CLCNKB CMKLR1 COLQ CTRL CUL9 CYP2A7P1 CYTH1 DAXX DCLK2 DDX3X DDX43 DEGS1 DMAC2L DNAH17 DNAJC4 DNAJC6 DNASE2
DTX3 DUSP4 EHD2 EHMT1 EIF1AX ERAP1 ERLIN1 EYA2 FAM120A FBXO11 FBXO42 FDFT1 FERMT2 FGA FHL1 FHL2 FOXI1 FZD2 GABRB3 GLRX GNPDA1 GPR137 GRIN1 H3C8 HERC2P3
HFE HILPDA HIP1R HRH3 IL21R IL4R INO80B INTS9 JMJD6 JPT2 KBTBD2 KCNK5 KNG1 LINC01565 LIPA METRN MOG MPP3 MTCL1 MYO1F NOX4 NUSAP1 OR7C1 P2RY13 P3H2
PAN2 PCLAF PCM1 PDE4DIP PNMA2 PRAF2 PRDX6 RAC2 RERE RPL18 RRN3 SGF29 SH3BP5 SHB SMAD3 SMNDC1 STAT5B TARBP1 TCERG1 TOMM34 TOX4 TP53BP1 TRMT5 TSPAN3 TUBB6
UTP25 XBP1 ZNF148 ZNF232

Gene set: CPC002 HCC515 6H-thm-i-94-10.0
